RNF144B
Homo sapiens, Harmonizome dataset LINCS L1000 CMAP CRISPR Knockout Consensus Signatures

ring finger protein 144B.  (NCBI Entrez Gene Database, 255488)

Link: https://ncbi.nlm.nih.gov/gene/255488
Set type: gene perturbation
Association: gene-gene associations by differential expression of gene A following perturbation of gene B
Measurement: gene expression by L1000 assay

Increased expression (249):
CDH3, TM9SF3, SPOCK1, IGFBP5, SRPX, ARPP19, RARRES1, OLFM4, PLA2G2A, TFF3, EPHB2, PKIA, MGP, ATP8A1, CASP2, DEFA5, IFI6, NRN1, TXNIP, SERPINA3, TIMM22, SYNM, GALNT10, SORD, LYZ,
IKBKE, CYP1B1, AGR2, MRPS16, CHEK2, REG3A, NES, C1S, LUM, GRIA2, PCDH9, LGALS1, ABHD2, GNAS, AKAP12, C1R, ATP1A2, CBR3, GPD1L, SYT11, PLN, PRAME, ALDH1A3, GPM6A, ATP6V0E2,
ECI2, CSRP3, ALCAM, ZBTB18, VWF, MYBPC1, GALNT12, TRIM9, LGALS4, ANXA6, LIPG, DEFA6, KLHL41, MB, MSX1, CEACAM5, SLC2A10, PSMB9, CXCL5, DUOX2, G3BP1, TNNC1, MYBL1, ALDH1A1, POLG2,
CADM1, CAPRIN2, ABCA8, AKR1B10, GSTT1, PDLIM5, PCYOX1L, APOD, DES, TPM3, MYH11, ADAM19, IL32, EEF1A2, COQ8A, TCN1, DPYSL3, PLAT, FUCA1, CDC20, NCAM1, CANT1, MYOZ2, PPP3CA, ADO,
GSAP, FEZ1, VOPP1, CHI3L2, SMPX, ZCCHC24, MYL1, TSPAN8, HNRNPL, PCP4, VEGFC, MAB21L2, PDE8B, NDRG3, MYL2, REG1B, F12, RTN1, SLN, EIF2S3, LDB3, GFAP, COLGALT2, CAPN3, ATP10B,
PDLIM3, NKX3-1, MYOT, FXYD3, MAGEA3, IFI35, SPARCL1, PLOD2, IL13RA2, QKI, SCD, DACT1, LRP4, LEF1, SLC24A3, CAPN6, POPDC3, SOBP, SOX9, AK4, ZEB2, AQP4, CCDC47, NCAN, ZNF589,
GMDS, RPS4Y1, ACP6, CHPT1, DUSP22, PRKCA, CHD7, HSPB7, CLCN4, IGFBP2, CPQ, BTBD1, CKM, SPP1, SPCS3, CKMT2, CNR1, SPARC, TGFBI, SUCLG2, CLCA1, REG1A, EPHA3, FABP7, ARHGAP6,
AP1S2, EIF1AY, IFIT5, THYN1, APOL1, GRK5, MAGEA12, PLEKHB1, HDAC4, SUB1, SNX10, KCND3, CREB3L1, CTNND2, NUDT4, BCHE, TPD52, MYH7, SCRG1, PSIP1, IL33, TTN, STK39, CCNI, ACTN2,
TNC, LUC7L3, TNNI1, IRF2, MPHOSPH9, SELENOW, MYH2, USP32P2, PTCH1, TMEM158, NUCKS1, GLT8D1, BBX, EFR3A, LGR5, STT3A, C1orf115, SLCO1B3, PPM1H, NUTF2, ENO3, PLGRKT, PLA2G5, INSIG1, PARP12,
LRIG1, TM2D3, PFN2, CCSER2, CD1E, SSR3, CMPK1, HS3ST1, GANAB, HSPA8, RPS6KA1, SGCG, GGH, CXCL12, IQSEC1, TRIM68, PPP2R5C, MMP12, PRUNE2, MACROD1, LEPR, FAM3C, SORBS1, PTK2

Decreased expression (250):
S100A8 S100A9 DNMT3A DSP MBD1 CITED2 PERP ATF3 CEBPA VAMP8 PPL GADD45A HSPA1A NVL AQP3 FOLR1 CRABP2 SLPI DEFB1 CA2 TACSTD2 TIMP3 PEG10 TPM4 SCGB2A1
TFPI2 CSTA HPGD KLK5 BBOX1 CST6 AMH CPM DUSP1 KLK7 DDX21 FGG PAEP THBD MGLL CD55 TFAP2C ASS1 S100A7 GJA1 KLK8 AKR1C2 POLR2D MAP7 SERPINB2
KRT17 KRT5 GAL CLDN10 F2RL1 SLC38A2 PAPSS2 AKR1C1 ZNF331 ETS2 CDA CX3CR1 BTG3 ELANE EMP1 RGCC KRT14 DPP4 PMAIP1 GUCY1A1 GAB2 FGB ECHDC3 TBC1D8 RBMS1
TMEM45A PGAM1 SCGB1D2 KRT1 CTSV RBM47 SPINT1 ANKRD11 PLCXD1 ADIRF GRB7 BRD4 XIC ARHGAP29 PYCARD MREG LAPTM4B ESR1 ACVR1B BCAT1 TRIM29 PPP1R15A GAS6 CTNND1 TES
B3GNT2 CYP4B1 ELL2 ST6GALNAC5 MAST4 SPINK5 TMPRSS4 MPC2 GRAMD2B CRISP3 CLC CGA RBPMS NCOA3 RAB9A ZNF195 KRT16 NFKBIA SLC1A3 KLF6 LRRFIP1 ITGAM PCBP1 ZNF165 AREG
PON3 S100A2 COG7 SLC38A1 MEIS1 HEATR1 RANBP9 PTP4A1 CALML5 LGALS2 GULP1 DYNLL1 EPCAM BAG1 ID4 AHR PELI1 KCNK5 H2BC5 INAVA BEX3 PXDN LYPD3 SLC7A7 DCTN6
PHACTR2 DNAJA1 FGA TM4SF1 MAFF GDE1 MGRN1 BEX4 EIF6 LDB1 FGFR1 TSPYL5 PTPN13 SPON1 IFNGR1 COL4A5 AMOTL2 CYTH2 CTH ESRP1 ITM2C NSG1 MECOM DHRS9 YBX3
MAFB CXADR SPRR1A OGFRL1 P3H2 ACOT13 SKAP2 KRT15 SOWAHC SPRR1B FILIP1L CNIH4 SCEL LITAF TRAM1 BCAT2 MIR22HG CDS1 NXN DEAF1 SOS1 NR4A2 CALML3 IL1RN DEFA4
AKAP9 PHIP ELF4 ATP6V1B1 CCDC68 CNOT7 PSMF1 ARHGEF12 GPRC5C EIF5 APOA2 GUCY1B1 IL1B DUSP5 FZD6 NFE2 MTUS1 SC5D MYC AKR1C3 BAG6 PRSS8 DUSP6 YME1L1 RSL1D1
RHOF CHAC1 GDF3 LAMTOR5 SDC2 BTF3P11 PCSK6 HBP1 IGHMBP2 WT1 TFAP2A VTN EPS8L1 KRT23 GCH1 TREM2 CD300A CAB39 TADA2A MGAT4B LY6D PLXNB2 EHD3 MYO1B DAPK1
